CPC006 A375 6H-nsc 95397-10.0
Homo sapiens, Enrichr library LINCS L1000 Chem Pert

Set type: genes differentially expressed after treatment with a drug or compound
Resource: https://clue.io/

Up-regulated or higher (31):
- CDKN2D (cyclin dependent kinase inhibitor 2D)
- AURKB (aurora kinase B)
- AP2S1 (adaptor related protein complex 2 subunit sigma 1)
- AMDHD2 (amidohydrolase domain containing 2)
- C5 (complement C5)
- NPBWR2 (neuropeptides B and W receptor 2)
- DTNB (dystrobrevin beta)
- ADCYAP1 (adenylate cyclase activating polypeptide 1)
- AKT1 (AKT serine/threonine kinase 1)
- SYNGR3 (synaptogyrin 3)
- NREP (neuronal regeneration related protein)
- AQP1 (aquaporin 1 (Colton blood group))
- MSX1 (msh homeobox 1)
- ITGB3BP (integrin subunit beta 3 binding protein)
- CTF1 (cardiotrophin 1)
- PTK2B (protein tyrosine kinase 2 beta)
- APOE (apolipoprotein E)
- DICER1 (dicer 1, ribonuclease III)
- LAP3 (leucine aminopeptidase 3)
- CCND1 (cyclin D1)
- HSP90B1 (heat shock protein 90 beta family member 1)
- BSPRY (B-box and SPRY domain containing)
- NOSIP (nitric oxide synthase interacting protein)
- UBQLN2 (ubiquilin 2)
- WASHC3 (WASH complex subunit 3)
- PMP22 (peripheral myelin protein 22)
- EPS8 (EGFR pathway substrate 8, signaling adaptor)
- TCERG1 (transcription elongation regulator 1)
- HEMK1 (HemK methyltransferase 1, mitochondrial release factors N(5)-glutamine)
- ITGB3 (integrin subunit beta 3)
- NR2F6 (nuclear receptor subfamily 2 group F member 6)

Down-regulated or lower (12):
LINC01565 ZNF821 ERG28 CLPP ATF7IP PUM2 HROB ZNF79 DPT EGFR ZNHIT3 RPN1
